Organism: Homo sapiens
Source: Enrichr library LINCS L1000 Chem Pert
Set type: genes differentially expressed after treatment with a drug or compound
Resource: https://clue.io/

Up-regulated or higher (154):
ABCC4, ADAM28, ADD3, ADGRF5, ADH1B, ADIPOQ, AQP1, ASPN, BAD, BBLN, C1QTNF3, CAMK2N1, CAPG, CAV1, CDKN1C, CHAC1, CHI3L1, CHRDL1, CITED2, CKLF, CLGN, CLIC1, CLU, COL1A1, COL21A1,
CPD, CRISP3, CTSC, CTSD, CTSW, CXCL10, CXCL11, CXCL9, CYBA, DMTF1, DNPH1, ECM1, EDNRA, EEF1A2, EIF4EBP1, ELOB, ENO2, ENPEP, F2R, FABP4, FBLN1, FCGR3B, FGFR1, FGFR4, FHL1,
FLRT2, FMO2, FN1, FRZB, FXYD2, G0S2, GAA, GASK1B, GDE1, GFOD3P, GLB1, GNB5, GNS, GOLGA8H, GPC4, GPX3, GRIA2, GTF3A, GUCY1B1, GUSBP3, GYG2, H4C8, HLA-DQA1, HSPB8, IDS,
IFI6, IFITM1, IL1R1, ISG15, ITM2A, ITPR3, KCNMA1, LAMP2, LAPTM4B, LCN2, LDOC1, LOC100272216, LOX, MAN2B1, MAN2B2, METRN, MMP9, MXI1, MXRA7, MYCN, NDUFS8, NEU1, NFKBIA, NPC2, NQO2,
ORAI2, OSMR, P4HTM, PDK4, PDLIM5, PDZD2, PDZK1IP1, PECAM1, PERP, PLS3, PNMA2, POLR1D, POLR2L, PRAF2, PRDX2, PYCARD, QPCT, RABAC1, RGS5, RSAD2, SCARB2, SCD, SCG2, SEL1L3, SELENOP,
SERPINB1, SERPING1, SKAP2, SNHG32, SORT1, SPINT2, SPON1, STC1, TCTN1, TIMP3, TM7SF2, TMEM14B, TMEM47, TNFAIP2, TPP1, TRA2A, TSPAN3, TSPAN4, TTC3, TUSC3, UBE2E3, UQCRQ, VAT1, VEGFA, VWF,
WSB1, XIST, ZMYM2, ZSCAN18

Down-regulated or lower (109):
- H2AX (H2A.X variant histone)
- ATMIN (ATM interactor)
- BLCAP (BLCAP apoptosis inducing factor)
- GEMIN4 (gem nuclear organelle associated protein 4)
- TXNDC9 (thioredoxin domain containing 9)
- CDC123 (cell division cycle 123)
- MAGEA3 (MAGE family member A3)
- IGL (immunoglobulin lambda locus)
- KRT23 (keratin 23)
- KRT18 (keratin 18)
- HSPA8 (heat shock protein family A (Hsp70) member 8)
- VCAN (versican)
- DDX52 (DExD-box helicase 52)
- FCGBP (Fc gamma binding protein)
- CX3CR1 (C-X3-C motif chemokine receptor 1)
- KLK5 (kallikrein related peptidase 5)
- CRYBG1 (crystallin beta-gamma domain containing 1)
- RNF138 (ring finger protein 138)
- DLD (dihydrolipoamide dehydrogenase)
- TXLNA (taxilin alpha)
- UBE2L3 (ubiquitin conjugating enzyme E2 L3)
- SYNCRIP (synaptotagmin binding cytoplasmic RNA interacting protein)
- RAE1 (ribonucleic acid export 1)
- STIP1 (stress induced phosphoprotein 1)
- CEMIP2 (cell migration inducing hyaluronidase 2)
- GABRP (gamma-aminobutyric acid type A receptor subunit pi)
- DST (dystonin)
- PUF60 (poly(U) binding splicing factor 60)
- VGLL4 (vestigial like family member 4)
- TLE4 (TLE family member 4, transcriptional corepressor)
- JADE2 (jade family PHD finger 2)
- LTF (lactotransferrin)
- CENPF (centromere protein F)
- CDC42EP4 (CDC42 effector protein 4)
- OPN3 (opsin 3)
- TFAP2C (transcription factor AP-2 gamma)
- MAGEA12 (MAGE family member A12)
- GPRC5A (G protein-coupled receptor class C group 5 member A)
- APOBEC3B (apolipoprotein B mRNA editing enzyme catalytic subunit 3B)
- IER3 (immediate early response 3)
- NES (nestin)
- TRAPPC3 (trafficking protein particle complex subunit 3)
- PRPF19 (pre-mRNA processing factor 19)
- PDE4B (phosphodiesterase 4B)
- KRT7 (keratin 7)
- GLRX (glutaredoxin)
- TACC2 (transforming acidic coiled-coil containing protein 2)
- KIF14 (kinesin family member 14)
- NMI (N-myc and STAT interactor)
- PBK (PDZ binding kinase)
- SERPINB2 (serpin family B member 2)
- TOP2A (DNA topoisomerase II alpha)
- SLC5A3 (solute carrier family 5 member 3)
- RNF38 (ring finger protein 38)
- CCNB2 (cyclin B2)
- MKI67 (marker of proliferation Ki-67)
- SNX11 (sorting nexin 11)
- IER2 (immediate early response 2)
- HOXB7 (homeobox B7)
- KRT15 (keratin 15)
- KRT14 (keratin 14)
- CCNA2 (cyclin A2)
- G3BP1 (G3BP stress granule assembly factor 1)
- MT1X (metallothionein 1X)
- CDC20 (cell division cycle 20)
- CDCA4 (cell division cycle associated 4)
- MSMB (microseminoprotein beta)
- NUSAP1 (nucleolar and spindle associated protein 1)
- ZW10 (zw10 kinetochore protein)
- PCNA (proliferating cell nuclear antigen)
- KRT5 (keratin 5)
- SFN (stratifin)
- ZC3H4 (zinc finger CCCH-type containing 4)
- TXNRD1 (thioredoxin reductase 1)
- PIP (prolactin induced protein)
- SLC43A3 (solute carrier family 43 member 3)
- HSPD1 (heat shock protein family D (Hsp60) member 1)
- XBP1 (X-box binding protein 1)
- RAD23B (RAD23 nucleotide excision repair protein B)
- HLA-DPA1 (major histocompatibility complex, class II, DP alpha 1)
- SFPQ (splicing factor proline and glutamine rich)
- IGKC (immunoglobulin kappa constant)
- RGS2 (regulator of G protein signaling 2)
- SOX4 (SRY-box transcription factor 4)
- CHORDC1 (cysteine and histidine rich domain containing 1)
- TRIM29 (tripartite motif containing 29)
- GLUL (glutamate-ammonia ligase)
- DACT1 (dishevelled binding antagonist of beta catenin 1)
- TOB1 (transducer of ERBB2, 1)
- MARCKS (myristoylated alanine rich protein kinase C substrate)
- TSPAN8 (tetraspanin 8)
- RRP1B (ribosomal RNA processing 1B)
- DNAJB1 (DnaJ heat shock protein family (Hsp40) member B1)
- PNP (purine nucleoside phosphorylase)
- PLK1 (polo like kinase 1)
- ME2 (malic enzyme 2)
- NR1H2 (nuclear receptor subfamily 1 group H member 2)
- SLC38A2 (solute carrier family 38 member 2)
- EIF4G1 (eukaryotic translation initiation factor 4 gamma 1)
- KRT17 (keratin 17)
- TACSTD2 (tumor associated calcium signal transducer 2)
- LDHB (lactate dehydrogenase B)
- JCHAIN (joining chain of multimeric IgA and IgM)
- CLTC (clathrin heavy chain)
- PTX3 (pentraxin 3)
- KLF4 (KLF transcription factor 4)
- CCT5 (chaperonin containing TCP1 subunit 5)
- TCN1 (transcobalamin 1)
- GSPT2 (G1 to S phase transition 2)

Set: LJP007 HCC515 24H-OTSSP167-10
